Organism: Homo sapiens
Source: Enrichr library LINCS L1000 Chem Pert
Set type: genes differentially expressed after treatment with a drug or compound
Resource: https://clue.io/

Up-regulated or higher (30):
FBXO11 NOTCH1 AURKA NRIP2 ALDH9A1 PRAF2 CLPX CBFA2T2 COL4A1 ALDOA ATP2B2 CA12 BATF DSG2 LHX1 GNB5 HSPH1 CLEC1B HFE IGHM CHRDL1 INO80B RRAGA NAXD EP400
TRIM13 NRIP3 ITGBL1 IGF2BP2 ARHGAP28

Down-regulated or lower (33):
ABCC8 ABHD5 ACSBG1 ADCK2 ADH5 AKT1 APBA1 APOC1 ATXN7L1 BBIP1 CAPRIN1 CD27 CDKN2D CLDN7 CLEC7A CSPG4 DCAF11 EIF5A GADD45B GUF1 IGFBP1 IGFBP2 NPEPL1 PBX1 PMEPA1
PPP2R5D PRKCI RAC2 REEP4 RPP38 SDC1 SSBP2 ZNF132

Gene set: CPC006 HA1E 24H-tipifarnib-p2-10.0
